# CPC006 A549 6H-BRD-K53903639-80.0

Organism: Homo sapiens
Source: Enrichr library LINCS L1000 Chem Pert
Set type: genes differentially expressed after treatment with a drug or compound
Resource: https://clue.io/

Up-regulated or higher (82):
- GPC4 (glypican 4)
- BTF3P11 (basic transcription factor 3 pseudogene 11)
- NPBWR2 (neuropeptides B and W receptor 2)
- IL1R2 (interleukin 1 receptor type 2)
- ABCC3 (ATP binding cassette subfamily C member 3)
- TMEM38B (transmembrane protein 38B)
- ABHD5 (abhydrolase domain containing 5, lysophosphatidic acid acyltransferase)
- DLEC1 (DLEC1 cilia and flagella associated protein)
- FAM53B (family with sequence similarity 53 member B)
- KRT10 (keratin 10)
- BABAM2 (BRISC and BRCA1 A complex member 2)
- RARB (retinoic acid receptor beta)
- ATF5 (activating transcription factor 5)
- ELOC (elongin C)
- ACOX1 (acyl-CoA oxidase 1)
- AP2S1 (adaptor related protein complex 2 subunit sigma 1)
- DYRK2 (dual specificity tyrosine phosphorylation regulated kinase 2)
- HEMK1 (HemK methyltransferase 1, mitochondrial release factors N(5)-glutamine)
- APOOL (apolipoprotein O like)
- OXSM (3-oxoacyl-ACP synthase, mitochondrial)
- SNX6 (sorting nexin 6)
- AFF1 (ALF transcription elongation factor 1)
- ATP6V0A1 (ATPase H+ transporting V0 subunit a1)
- NRTN (neurturin)
- ALPK1 (alpha kinase 1)
- NFKBIA (NFKB inhibitor alpha)
- HDAC6 (histone deacetylase 6)
- CDH2 (cadherin 2)
- ODR4 (odr-4 GPCR localization factor homolog)
- DNAJC6 (DnaJ heat shock protein family (Hsp40) member C6)
- CYSLTR2 (cysteinyl leukotriene receptor 2)
- APOE (apolipoprotein E)
- COTL1 (coactosin like F-actin binding protein 1)
- DYRK1B (dual specificity tyrosine phosphorylation regulated kinase 1B)
- DOCK9 (dedicator of cytokinesis 9)
- ARHGAP33 (Rho GTPase activating protein 33)
- PMPCA (peptidase, mitochondrial processing subunit alpha)
- CYP2E1 (cytochrome P450 family 2 subfamily E member 1)
- ST3GAL6 (ST3 beta-galactoside alpha-2,3-sialyltransferase 6)
- RFC5 (replication factor C subunit 5)
- IGFALS (insulin like growth factor binding protein acid labile subunit)
- CAPNS1 (calpain small subunit 1)
- ATP2B3 (ATPase plasma membrane Ca2+ transporting 3)
- P4HA2 (prolyl 4-hydroxylase subunit alpha 2)
- DCAF6 (DDB1 and CUL4 associated factor 6)
- DNAH3 (dynein axonemal heavy chain 3)
- NAV2 (neuron navigator 2)
- CD33 (CD33 molecule)
- EID1 (EP300 interacting inhibitor of differentiation 1)
- GABBR1 (gamma-aminobutyric acid type B receptor subunit 1)
- GFAP (glial fibrillary acidic protein)
- NRSN2 (neurensin 2)
- CA4 (carbonic anhydrase 4)
- CD164 (CD164 molecule)
- ALDH7A1 (aldehyde dehydrogenase 7 family member A1)
- CEP85 (centrosomal protein 85)
- MDN1 (midasin AAA ATPase 1)
- IGF2R (insulin like growth factor 2 receptor)
- ABCF2 (ATP binding cassette subfamily F member 2)
- CORT (cortistatin)
- NRG1 (neuregulin 1)
- ACYP2 (acylphosphatase 2)
- TGM2 (transglutaminase 2)
- C2orf72 (chromosome 2 open reading frame 72)
- ICAM3 (intercellular adhesion molecule 3)
- AURKA (aurora kinase A)
- BAX (BCL2 associated X, apoptosis regulator)
- EI24 (EI24 autophagy associated transmembrane protein)
- NTRK2 (neurotrophic receptor tyrosine kinase 2)
- ATP5PD (ATP synthase peripheral stalk subunit d)
- TEDC2 (tubulin epsilon and delta complex 2)
- RNF167 (ring finger protein 167)
- COPZ1 (coat protein complex I subunit zeta 1)
- GAPDH (glyceraldehyde-3-phosphate dehydrogenase)
- LSM14A (LSM14A mRNA processing body assembly factor)
- GINS2 (GINS complex subunit 2)
- PTGDR (prostaglandin D2 receptor)
- CCDC30 (coiled-coil domain containing 30)
- REX1BD (required for excision 1-B domain containing)
- ADAM17 (ADAM metallopeptidase domain 17)
- CLPP (caseinolytic mitochondrial matrix peptidase proteolytic subunit)
- POGLUT2 (protein O-glucosyltransferase 2)

Down-regulated or lower (36):
- SH3BP5 (SH3 domain binding protein 5)
- DPP6 (dipeptidyl peptidase like 6)
- RFX5 (regulatory factor X5)
- CNDP2 (carnosine dipeptidase 2)
- EML3 (EMAP like 3)
- USP14 (ubiquitin specific peptidase 14)
- LOXL1 (lysyl oxidase like 1)
- CPS1-IT1 (CPS1 intronic transcript 1)
- ARAP2 (ArfGAP with RhoGAP domain, ankyrin repeat and PH domain 2)
- FAM222B (family with sequence similarity 222 member B)
- CHD3 (chromodomain helicase DNA binding protein 3)
- PRR15L (proline rich 15 like)
- ANKRD10 (ankyrin repeat domain 10)
- CTSG (cathepsin G)
- STAT3 (signal transducer and activator of transcription 3)
- FKBP4 (FKBP prolyl isomerase 4)
- DSP (desmoplakin)
- CPM (carboxypeptidase M)
- SESN1 (sestrin 1)
- IARS2 (isoleucyl-tRNA synthetase 2, mitochondrial)
- MELK (maternal embryonic leucine zipper kinase)
- FAM120A (family with sequence similarity 120 member A)
- PTK2B (protein tyrosine kinase 2 beta)
- HIF1AN (hypoxia inducible factor 1 subunit alpha inhibitor)
- ELK4 (ETS transcription factor ELK4)
- PHKB (phosphorylase kinase regulatory subunit beta)
- AHSP (alpha hemoglobin stabilizing protein)
- LRRC15 (leucine rich repeat containing 15)
- ASXL2 (ASXL transcriptional regulator 2)
- FBXO28 (F-box protein 28)
- DDAH2 (DDAH family member 2, ADMA-independent)
- CHRNA4 (cholinergic receptor nicotinic alpha 4 subunit)
- KIF2C (kinesin family member 2C)
- AMDHD2 (amidohydrolase domain containing 2)
- C1orf35 (chromosome 1 open reading frame 35)
- HS3ST1 (heparan sulfate-glucosamine 3-sulfotransferase 1)
